Gene list: CPC014 A375 6H-vorinostat-10.0
Species: Homo sapiens
Database: Enrichr library LINCS L1000 Chem Pert
Set type: genes differentially expressed after treatment with a drug or compound
Resource: https://clue.io/

Up-regulated or higher (79):
- ABHD2 (abhydrolase domain containing 2, acylglycerol lipase)
- ABR (ABR activator of RhoGEF and GTPase)
- ACTL7A (actin like 7A)
- ADGRV1 (adhesion G protein-coupled receptor V1)
- AGRN (agrin)
- AK2 (adenylate kinase 2)
- AKR1C3 (aldo-keto reductase family 1 member C3)
- ALDH9A1 (aldehyde dehydrogenase 9 family member A1)
- ALDOA (aldolase, fructose-bisphosphate A)
- APBA1 (amyloid beta precursor protein binding family A member 1)
- APOE (apolipoprotein E)
- ARHGAP28 (Rho GTPase activating protein 28)
- ATAD2 (ATPase family AAA domain containing 2)
- ATOX1 (antioxidant 1 copper chaperone)
- AURKA (aurora kinase A)
- BAP1 (BRCA1 associated deubiquitinase 1)
- BHMT2 (betaine--homocysteine S-methyltransferase 2)
- BNC2 (basonuclin zinc finger protein 2)
- C1QB (complement C1q B chain)
- CA12 (carbonic anhydrase 12)
- CALCRL (calcitonin receptor like receptor)
- CCDC144A (coiled-coil domain containing 144A)
- CCL19 (C-C motif chemokine ligand 19)
- CCNA1 (cyclin A1)
- CD2BP2 (CD2 cytoplasmic tail binding protein 2)
- CD8B (CD8 subunit beta)
- CDC14B (cell division cycle 14B)
- CHCHD7 (coiled-coil-helix-coiled-coil-helix domain containing 7)
- CHKB (choline kinase beta)
- CHRDL1 (chordin like 1)
- CLEC1B (C-type lectin domain family 1 member B)
- COL18A1 (collagen type XVIII alpha 1 chain)
- COPS7B (COP9 signalosome subunit 7B)
- COPS8 (COP9 signalosome subunit 8)
- CREG1 (cellular repressor of E1A stimulated genes 1)
- CREM (cAMP responsive element modulator)
- CYP2R1 (cytochrome P450 family 2 subfamily R member 1)
- DNAH3 (dynein axonemal heavy chain 3)
- DR1 (down-regulator of transcription 1)
- DRD1 (dopamine receptor D1)
- ELK1 (ETS transcription factor ELK1)
- ENPP1 (ectonucleotide pyrophosphatase/phosphodiesterase 1)
- FAS (Fas cell surface death receptor)
- FBLN2 (fibulin 2)
- FBXL12 (F-box and leucine rich repeat protein 12)
- GOLGA1 (golgin A1)
- H2AX (H2A.X variant histone)
- HNRNPH2 (heterogeneous nuclear ribonucleoprotein H2)
- HSPH1 (heat shock protein family H (Hsp110) member 1)
- IDS (iduronate 2-sulfatase)
- ITCH (itchy E3 ubiquitin protein ligase)
- ITSN1 (intersectin 1)
- KIF18B (kinesin family member 18B)
- LEPR (leptin receptor)
- LHFPL6 (LHFPL tetraspan subfamily member 6)
- MAMLD1 (mastermind like domain containing 1)
- MAP3K4 (mitogen-activated protein kinase kinase kinase 4)
- MELK (maternal embryonic leucine zipper kinase)
- NEU2 (neuraminidase 2)
- NFIB (nuclear factor I B)
- NPAS2 (neuronal PAS domain protein 2)
- NPM1 (nucleophosmin 1)
- NR0B1 (nuclear receptor subfamily 0 group B member 1)
- NR0B2 (nuclear receptor subfamily 0 group B member 2)
- NUP188 (nucleoporin 188)
- NUSAP1 (nucleolar and spindle associated protein 1)
- PLEKHH3 (pleckstrin homology, MyTH4 and FERM domain containing H3)
- PLS1 (plastin 1)
- PNLIPRP2 (pancreatic lipase related protein 2 (gene/pseudogene))
- PRKG1 (protein kinase cGMP-dependent 1)
- RARB (retinoic acid receptor beta)
- RASA1 (RAS p21 protein activator 1)
- RETREG2 (reticulophagy regulator family member 2)
- SNX6 (sorting nexin 6)
- STK10 (serine/threonine kinase 10)
- TGFBR2 (transforming growth factor beta receptor 2)
- TRIM2 (tripartite motif containing 2)
- WWC2 (WW and C2 domain containing 2)
- ZNF586 (zinc finger protein 586)

Down-regulated or lower (84):
- CDK5R1 (cyclin dependent kinase 5 regulatory subunit 1)
- AMACR (alpha-methylacyl-CoA racemase)
- DOK2 (docking protein 2)
- BBIP1 (BBSome interacting protein 1)
- RFX5 (regulatory factor X5)
- DDX3X (DEAD-box helicase 3 X-linked)
- RPP38 (ribonuclease P/MRP subunit p38)
- MTCL1 (microtubule crosslinking factor 1)
- CYP1A1 (cytochrome P450 family 1 subfamily A member 1)
- CHPF2 (chondroitin polymerizing factor 2)
- FKBP14 (FKBP prolyl isomerase 14)
- CALY (calcyon neuron specific vesicular protein)
- TNPO2 (transportin 2)
- CLEC4M (C-type lectin domain family 4 member M)
- GAPDH (glyceraldehyde-3-phosphate dehydrogenase)
- CYP2A7P1 (cytochrome P450 family 2 subfamily A member 7 pseudogene 1)
- HINT1 (histidine triad nucleotide binding protein 1)
- TBC1D9 (TBC1 domain family member 9)
- MAPKAPK2 (MAPK activated protein kinase 2)
- SESN1 (sestrin 1)
- PTPN1 (protein tyrosine phosphatase non-receptor type 1)
- CMKLR1 (chemerin chemokine-like receptor 1)
- ATP9A (ATPase phospholipid transporting 9A)
- LPGAT1 (lysophosphatidylglycerol acyltransferase 1)
- TBC1D31 (TBC1 domain family member 31)
- B3GALT1 (beta-1,3-galactosyltransferase 1)
- GDI2 (GDP dissociation inhibitor 2)
- LINC01565 (long independently transcribed non-coding RNA 1565)
- VPS72 (vacuolar protein sorting 72 homolog)
- CASP6 (caspase 6)
- LYRM1 (LYR motif containing 1)
- TMCO1 (transmembrane and coiled-coil domains 1)
- LINC00574 (long independently transcribed non-coding RNA 574)
- ALX3 (ALX homeobox 3)
- FHL2 (four and a half LIM domains 2)
- IFNA14 (interferon alpha 14)
- COPS2 (COP9 signalosome subunit 2)
- HBB (hemoglobin subunit beta)
- NUS1P3 (NUS1 pseudogene 3)
- CLEC7A (C-type lectin domain containing 7A)
- TSPAN3 (tetraspanin 3)
- MPP3 (MAGUK p55 scaffold protein 3)
- CD52 (CD52 molecule)
- EIF5A (eukaryotic translation initiation factor 5A)
- SPEN (spen family transcriptional repressor)
- DMAC2L (distal membrane arm assembly component 2 like)
- CHML (CHM like Rab escort protein)
- BHLHE40 (basic helix-loop-helix family member e40)
- RUVBL1 (RuvB like AAA ATPase 1)
- EIF4EBP1 (eukaryotic translation initiation factor 4E binding protein 1)
- CROCC (ciliary rootlet coiled-coil, rootletin)
- BET1 (Bet1 golgi vesicular membrane trafficking protein)
- HR44
- CDH3 (cadherin 3)
- HOXA10 (homeobox A10)
- P3H2 (prolyl 3-hydroxylase 2)
- RELB (RELB proto-oncogene, NF-kB subunit)
- GATA2 (GATA binding protein 2)
- ADCY2 (adenylate cyclase 2)
- GABRA4 (gamma-aminobutyric acid type A receptor subunit alpha4)
- HLA-DMA (major histocompatibility complex, class II, DM alpha)
- ARHGAP33 (Rho GTPase activating protein 33)
- RNMT (RNA guanine-7 methyltransferase)
- GPATCH1 (G-patch domain containing 1)
- FAM13B (family with sequence similarity 13 member B)
- RECK (reversion inducing cysteine rich protein with kazal motifs)
- ERAP2 (endoplasmic reticulum aminopeptidase 2)
- JMJD6 (jumonji domain containing 6, arginine demethylase and lysine hydroxylase)
- CCNC (cyclin C)
- HRC (histidine rich calcium binding protein)
- FBN1 (fibrillin 1)
- ATP6V0C (ATPase H+ transporting V0 subunit c)
- ADAMTS9 (ADAM metallopeptidase with thrombospondin type 1 motif 9)
- ARHGAP25 (Rho GTPase activating protein 25)
- CDC14A (cell division cycle 14A)
- H3C8 (H3 clustered histone 8)
- PCM1 (pericentriolar material 1)
- CACNG2 (calcium voltage-gated channel auxiliary subunit gamma 2)
- ADD3 (adducin 3)
- CEP76 (centrosomal protein 76)
- NOS3 (nitric oxide synthase 3)
- JPT2 (Jupiter microtubule associated homolog 2)
- GAA (alpha glucosidase)
- SH3BP5 (SH3 domain binding protein 5)
